Set: CCNB2
Species: Homo sapiens
Database: Harmonizome dataset CM4AI KOLF21J CRISPRi Gene Perturbation Atlas
Description: cyclin B2. Cyclin B2 is a member of the cyclin family, specifically the B-type cyclins. The B-type cyclins, B1 and B2, associate with p34cdc2 and are essential components of the cell cycle regulatory machinery. B1 and B2 differ in their subcellular localization. Cyclin B1 co-localizes with microtubules, whereas cyclin B2 is primarily associated with the Golgi region. Cyclin B2 also binds to transforming growth factor beta RII and thus cyclin B2/cdc2 may play a key role in transforming growth factor beta-mediated cell cycle control. [provided by RefSeq, Jul 2008] (NCBI Entrez Gene Database, 9133)
Set type: gene perturbation
Association: gene-gene perturbation associations by differential expression of gene A following perturbation of gene B
Measurement: gene expression by RNA-seq

Increased expression (270):
GPR6, ENTHD1, ASPDH, OR51A7, SPINK6, FGL1, UGT1A8, PDYN, FOXA1, NCF1, AZGP1, FFAR4, PDE7B, IGFL3, IGFL2, COL19A1, NTRK1, SIX6, FOLR1, PLEKHG7, INHBB, NAPSA, SLC6A1, SLC6A2, FAM167B,
RXFP2, CTRC, TYRP1, SIGLEC7, TDRD6, CRH, TMEM89, B3GNT9, GRIN2C, CPLX3, SPHK1, C2orf78, ACY3, SPACA3, PRR29, RTP4, GNAT1, GNAT3, LRG1, GABRA6, GABRA4, GPR25, MYOM3, TNIP3, REN,
NRROS, TNFRSF9, C3orf22, PCDH8, ZNF556, EVPL, LOC124901449, GBP3, OPRM1, CAPN9, PNLIPRP1, CXCL13, BNC1, TCERG1L, TAF9B, PDF, APOBEC3H, IQCF1, IFIT1B, SPATS1, NECTIN4, SPATA31H1, CPNE8-AS1, IFT70B, OOSP4B,
MDFIC2, MUCL3, CFAP276, CPHXL, ODAPH, MPIG6B, BNIP5, GUCY1A1, GC, KHDC1L, PIWIL1, SLAMF7, MIP, PGC, AWAT1, DNASE2B, OR2AT4, IL31RA, WNT11, CAPN14, COX7A1, P2RY6, TMEM179, S100G, GATA4,
PRDM7, NDP, SYT15, HNF1A, COX8C, GPR85, PABPC1L2A, OPN5, RGS22, BARX2, CELA2A, KLHL34, SLC22A9, TRIM29, GOLGA6B, GOLGA6D, FAM177B, SPATA3, TREH, MAB21L3, FAM209A, RSPH10B, TTC9B, RPS21, KLF4,
KLF1, ADORA3, ONECUT3, CMTM1, TBPL2, PYHIN1, ALAS2, PCDHGB5, PDCL2, GPR12, HCRT, ADGRA1, PCDHGA7, PCDHGA2, OR8B3, ORM2, LGALS14, LY6G6D, GLIPR1, SERPINB3, PLA2G2C, CASQ2, CLEC18A, TEX29, CISH,
NCR3, IBSP, SHISA8, CCL15, DHH, C8orf89, GOLGA8R, IGF2, FAM135B, FSHR, B4GALNT2, PRSS33, SLC36A2, CARD6, DBH, BTBD19, CD1C, FUT6, ALLC, WFDC11, FGF6, FGF9, TPRX1, TEX35, GPR17,
GALNT15, BTBD16, PRDM1, NLRP8, ACSM2A, SLITRK1, APOA5, EPN3, CDCP2, PLGLB1, APOL1, MT1M, MYO7A, IFI27, TEX11, ADGRV1, CIMAP2, RTEL1, SLC25A42, NMI, RADIL, STBD1, RHBDF2, ILDR2, CLIC5,
GABRA1, TMEM200C, PNMA8B, SETD2, UAP1L1, CBX7, ZNF180, TACC2, FNBP4, WRNIP1, MRPL54, PANX1, GPAM, NGDN, CFAP126, DNAJB13, SLC7A13, MAPK11, GPR34, KRT17, DNMT3B, ERV3-1-ZNF117, FBXW7, PPP4C, RBM10,
SLC25A51, TSPAN6, XNDC1N, HERC3, CPTP, GET4, MAP3K12, CEP295NL, RINT1, RAB38, NACA2, MYL12A, XRCC3, PLEKHG4B, SFI1, ZNF282, CHCHD10, POPDC1, ARHGAP18, RILPL2, ATP2A3, ZC3H12C, LATS1, SMAP1, CFAP68,
DCAF13, EIF4B, UBL7, CHRNB1, CHERP, VLDLR, RBMS3, HPS4, ST6GAL2, RPL27, TRAP1, GPANK1, CNOT7, RPSA2, CILP2, GHR, ARPP19, SOD1, FAM107B, E4F1

Decreased expression (103):
PDZD9, VXN, CD8B, CALML6, CD177, SMIM22, PCDHGB2, EBF2, RBM46, FAM131C, FRMPD2, PITX3, GUCY2D, RASA4B, GRXCR2, PROKR1, LRRC66, RASL10A, YY2, DDX53, KCNE4, TAS1R1, ANKRD61, CDH22, MYADML2,
IGIP, TSPAN16, CITED1, SPATA16, EPOP, TEKTIP1, CCDC177, TMEM132D, CDHR4, MYL10, FAM107A, CAGE1, APBB1IP, XG, BBS10, NBEAL2, SLC2A3, SYS1, ROBO3, PDE6G, LRRC3, SPDYE17, IGF2BP2, SLC22A2, OGG1,
PSMG3, MMP28, MOGAT1, RP1L1, RENBP, ZNF287, RDH5, CFAP52, SLITRK3, NKD2, RASSF4, GBA1, RPL21, CYP3A7, FAM222A, SLC2A4, RNASE1, IDUA, SCT, TMEM17, TMEM74B, C19orf73, TNFSF12, CCDC30, PWWP3A,
JAK3, NOP9, PDGFA, CIBAR1, AMBRA1, STX4, CACNA2D3, PEPD, AKAP12, MAGEH1, NR1H2, POLR2I, ARSJ, ZNF546, DDX60L, SPRTN, SNRNP200, PLAGL2, NQO1, CRYL1, GOLGA5, POLD1, ERBB3, PIGG, CAMTA1,
CETN2, UBA6, FAM76B
